Organism: Homo sapiens
Source: BioGRID ORCS
Library: Human CRISPR Library v.1.1 (CRISPRn, knockout, Cas9)
Format: Pool, negative selection
Genes scored: 17995
Analysis: BAGEL
Hit criterion: Score.1 (Bayes Factor) > 0.0
Study: Behan FM (2019), PMID 30971826

Hits (1834):
POLR2K, H3C14, TRIAP1, WDR18, ARIH1, PSMD11, ELAC2, SNRNP200, TAF1C, ATP6V1H, OGT, NUBP1, SEC13, TRAPPC3, NCAPG2, RPL6, TUBGCP4, SPC25, SS18L2, TBC1D3F, RSL24D1, RRN3, GMPPB, GTF3C1, PPP1R12A,
UXT, BIRC5, PCYT1A, DCTN3, PPWD1, THOC7, TUBB, SF3B4, NIP7, WDR7, GTF2E1, CCNA2, RPP38, EIF5A, PSMC3, SF1, ISG20L2, COPB1, NOL8, SSU72, TSR1, POLR2E, FPGS, GEMIN4, RTCB,
PRELID3B, TCP1, PSMB2, ANAPC1, SRSF2, POLR3A, QARS1, MYC, PLK4, RPL36, CTDP1, ERCC3, ARMC7, SNW1, SEH1L, TINF2, TGIF1, ACTR10, HSPE1, NOP16, DNM2, GMPS, MCM2, PSMB4, HNRNPL,
DHFR, CCNK, GPX4, NUP93, RAD51, NUP133, XAB2, RPS23, CCND1, ALG1, CRKL, RPS16, NDOR1, PSMC2, GUK1, RINT1, TYMS, PMF1, LCE1E, NCBP2, BUB3, TAF1, TUBGCP6, ILF3, CENPM,
RPS27A, DDX49, SUPT5H, TTC27, CDK9, POP5, LYRM4, CARS1, CHMP7, WDR43, PPIL2, PRPF4, TAF6, WDR33, MED4, TRAPPC1, PPP2CA, ACTL6A, PRPF19, WDR75, GSPT1, PRIM1, TRNT1, POLR3K, MAGOH,
RPA3, MED11, GGPS1, NSF, SYMPK, RPL23A, KIF18A, NAT10, POLR2G, DYNLRB1, RPP21, NELFCD, DKC1, XRCC6, NOP58, EIF6, MDN1, MED6, SF3B2, MCM7, RPL11, SNAPC3, ADSL, DDOST, H2BC15,
HEATR1, EIF3A, RBBP5, RRM1, RPSA, DDX54, FARSB, ACTR2, COPG1, RPL7A, TUBA1B, GINS2, UBTF, MED20, HAUS1, DDX21, CPSF3, UBA5, SMC5, SCD, RUVBL2, MCM3AP, COPB2, CAPZB, PAM16,
SPC24, LSM2, RPLP1, CRNKL1, GTF2A2, AQR, CENPA, ALG1L1P, PSMD12, INTS11, CCT8, YKT6, GPKOW, CIAO2B, USP5, PLK1, TRMT112, EIF3F, RPS8, RTF2, EXOSC2, THOC5, PCNA, MFAP1, RPS11,
PRPF31, HNRNPK, COPZ1, TTC1, CDC16, PRMT5, POLR2F, SART3, POLR3B, KIF11, MIS12, TRAPPC8, NUTF2, EIF4A3, METAP1, EEF2, NKAP, EIF3B, SOD1, VCP, MARS1, SRP19, VPS25, INTS7, PSMA7,
POLR2C, SACM1L, CENPK, NUP85, PGM3, KAT8, RHEB, COPS6, MYH9, MAK16, RPN2, RANGAP1, HMGCS1, ESPL1, PPIL1, LSM5, KIF23, IGBP1, AARS1, SRSF1, RPS3, TOP3A, PPIL4, RPS5, RPL21,
LAS1L, CDC20, CCT6A, EFTUD2, PUF60, LTO1, ATP6V1C1, ATP2A2, GTF2B, RBMX, WDHD1, CFLAR, PSMD2, RPL26, GPN2, ECD, SNRNP27, DDB1, TBCB, CCT3, RPL19, DHX15, PSMD3, NAMPT, ERH,
BRD4, RRS1, FAU, U2AF2, SRSF7, METTL16, SF3A3, DCTN6, PYROXD1, ERCC2, RCL1, INTS9, VARS1, PSMA1, SNRPD1, ITGB5, PFN1, YRDC, YARS1, WDR77, UBL5, UBE2I, UBA52, POLR1F, TOP2A,
THOC2, SRSF3, SRP54, SNRPG, SNRPF, SNRPE, SNRPD3, SNRPA1, SMU1, SF3B5, SF3B3, SF3B6, SEC61A1, SBDS, SARS1, RPS7, RPS4X, RPS28, RPS19, RPS18, RPS15, RPS14, RPS12, RPL5, RPL37A,
RPL34, RPL32, RPL31, RPL30, RPL3, RPL23, RPL18A, RPL17, RPL15, RPL13, RPL12, RGPD6, RBM14, RAN, PSMG4, PSMB6, PSMB3, PSMA6, PSMA2, PRPF38A, PRMT1, PPAN, POLR2B, POLR2A, POLD1,
PMPCB, PHF5A, PHB2, PHB1, PFDN6, ORC6, NPIPA5, SNU13, NEDD8, NCBP1, NARS1, CIAO3, NAA50, MAT2A, MAD2L1, LSM3, KRAS, IARS1, H2BC7, H2BC3, GTPBP4, FAM86B1, EIF1AX, DHDDS, DBR1,
DAD1, CSE1L, CDK1, CDC7, CDC27, CCT4, SPOUT1, BCL2L2-PABPN1, BANF1, AURKB, ATP6V1A, ATP6V0C, ARL2, ANAPC10, ALG2, ABCE1, SKA1, DDX56, ATP6V0D1, NUP160, COPS2, CHMP2A, DIMT1, ARPC4, LSM7,
PSMA3, PAFAH1B1, DTL, ARF4, TSLIG1, PRELID1, PAK1IP1, KRR1, POP4, RPF2, CDT1, RIOK1, DHX37, EPRS1, RPS15A, SUPT6H, NCAPG, CKAP5, WEE1, ABCB7, RCC1, DARS1, BRIX1, POLR3H, BOP1,
RPS20, CLTC, XPO1, LETM1, HSPA9, GTF2E2, TANGO6, NAA38, CTCF, NPAT, VPS28, PCBP1, ATP6V1E1, KARS1, GPN1, INTS2, TBL3, COPS5, ZPR1, UFC1, GABPA, UPF1, RPA2, NUP155, ATR,
BRF2, CHCHD4, TRAPPC2, TBCD, RPF1, ZCCHC9, ACO2, KCMF1, CSNK2B, ACTR3, MVD, ZNF236, RPL27A, THG1L, EFL1, ELP1, OGDH, HAUS6, CDC37, TAF1B, FBXO5, EXOSC9, RBBP8, EXOSC4, NOL6,
UTP20, RNF20, RPL7, USP39, NPM1, ISCU, PTPN23, PGGT1B, RPL10A, PSMC4, UFD1, TOMM22, RBX1, SMG6, HDAC3, SMC1A, PTBP1, CENPW, PHAX, RMP64, UFL1, RPA1, FBXO42, TSG101, NVL,
ALDOA, BUD23, CHAF1B, NIFK, ZBTB17, USP36, NUF2, LTV1, DDX47, ATXN10, UTP25, EXOSC8, SLU7, SUPT16H, HTATSF1, HAUS3, RFC5, NRF1, DHPS, PGD, HSP90B1, DHRSX, GEMIN8, TUBG1, HJURP,
TSR2, PSMB5, TNPO3, HNRNPU, PSMD13, EIF2B2, NELFA, SDAD1, RPL7L1, TFIP11, ATP6V1B2, RBM17, HAUS7, RAE1, SPDL1, DTYMK, UTP4, SCAP, HCFC1, DMAP1, NELFB, NAPA, TONSL, SAMM50, NCAPH2,
PRC1, PRPF38B, GINS1, BYSL, UTP15, SFPQ, SKP1, RPLP2, SSX4, NUP205, SRBD1, CMPK1, CDC23, VMA22, U2AF1, BCAS2, COPE, RNF113A, SMC6, NOP56, POP1, CDC5L, RPL35, PNO1, THOC3,
ALG14, GNL3, LUC7L3, CLP1, HMGCR, EEF1A1, PSMD6, EIF3D, UBE2N, CHAF1A, OSGEP, TUBGCP2, FIP1L1, IPO13, CDC26, SPCS3, TXNL4B, PRPF8, TUBGCP3, PES1, KANSL2, SKIC8, NUP88, USP17L5, RGPD2,
PLGLB2, BUD31, SHQ1, KIN, ANKLE2, UBE2M, CDIPT, GGTLC2, MEPCE, HYPK, ORC4, SDE2, RPS21, ARFRP1, PDPK1, DNAAF10, RSL1D1, MED28, VPS37A, WDR70, MCM6, SNRNP25, RFK, NOL9, RFC2,
CDK7, NUBP2, ATP6AP1, SMC4, GNL2, CDC45, WDR12, DDX59, FDX2, RNPC3, CMTR1, MCRS1, LCE2A, TP53RK, LONP1, PRPF3, AAMP, BMS1, SAP30BP, ORC1, SF3B1, PSMD1, MCM5, TOPBP1, NOPCHAP1,
CCNH, NUCLEOLIN, RPL8, SAE1, NUS1, INTS4, PPP1R11, SOD2, MED22, KPNB1, HAUS4, EXOC3, UBA2, HINFP, RPL14, EXOSC7, PLRG1, MZT1, CHERP, SNRNP35, SYS1, UPF2, TARS1, UBA1, GOSR2,
EIF2S3, PPP1R10, CHEK1, RIOK2, TARDBP, WDR3, LARS1, CFAP298, SSRP1, NPLOC4, PPP1R7, YJU2, DYNC1I2, DDX20, ZNF407, ELOB, IMPDH2, SINHCAF, CENPN, GRWD1, GTF3C4, SLC35B1, DUT, ADAT3, ITGAV,
TTI2, CENPC, SNF8, POLR2H, GINS4, BCL2L1, MTREX, CIAO1, NEDD1, NSL1, CENPT, PDCD11, SKA3, GFPT1, PNN, DPH3, EIF3CL, NCKAP1, LSM4, SNRPD2, PSMA5, PKMYT1, RBBP4, POLA2, CLSPN,
PMF1-BGLAP, RMP24, DOHH, USPL1, SUPV3L1, NOL7, TICRR, ATP6V1G1, CSTF3, SFSWAP, GRPEL1, PSMD4, ISY1, PSMG1, LDHA, RARS1, BRD2, RIC1, PWP2, EIF2B4, RABGGTA, BRF1, SENP6, NOM1, NOP14,
PCID2, IMP4, TRAPPC11, CAD, MYBBP1A, RPS24, BORA, DPAGT1, POLR1B, RPS2, ORC5, PDCD7, TRMT5, TOP1, HSPA13, ALG11, CRCP, RAD17, NOL10, DHX8, SEC63, ANAPC4, VRK1, COPS8, YBX1,
UBIAD1, ADSS2, CCT2, POLR1C, GTF3C2, POLR3F, POLR3C, RRP15, RPP14, TUT1, SPCS2, SAP18, RFC4, SRRT, ZNHIT2, MED31, LAGE3, ING3, TELO2, WDR25, EXOSC3, PSMD14, DSN1, GNB1L, IPO11,
NAA20, ACSL3, RPL13A, ALYREF, SRP68, SBNO1, COASY, WDR82, NSA2, NRDE2, NOLC1, AFG2A, URI1, MVK, GTF3A, SPRTN, MPHOSPH10, TERF1, PSMG3, EIF3M, TAF13, PPA1, CHORDC1, POLR2D, PDRG1,
NCAPH, GRB2, DHX38, XRCC5, ELP3, DDX18, PFDN2, ARCN1, TIMELESS, RNMT, CDC42, CDC73, USP7, CHMP6, POLR3E, RAD51C, CPSF2, PSMB7, NUDT21, PCBP2, EXOSC6, EIF2B3, COPA, ELL, MBTPS1,
RPL36A, PPP2R1A, BET1, SMARCB1, DHX16, POLR2I, WBP11, RPL18, KIF4A, POMP, AFG3L2, MTOR, BCCIP, RABGGTB, AHCYL1, CCT7, RPAP1, NHP2, CLNS1A, RRP1, EIF3I, DDX10, RAD1, SLC7A6OS, VEZT,
GBF1, SNRNP40, NUP153, RFC3, CDC123, WARS1, PPP1CB, TXNL4A, RUVBL1, RPS9, FARSA, VMA12, RPP30, EIF2S1, NOC2L, EIF1AD, STX18, RRP7A, PPP4C, POLR2L, PSMC6, MED18, SNAPC2, SF3A2, NOB1,
ZC3H8, GTF2F2, UMPS, GTF2H2C, URB2, DHX33, CTC1, RAD21, CENPE, XRN2, RAC1, NRBP1, SNRPB, TEX10, PFAS, MSTO1, SCFD1, MBTPS2, GEMIN5, GEMIN7, ZBTB35, SF3A1, NSMCE2, POLE, SHOC2,
LSM10, SMC2, GTF3C5, 729574, TIMM23, MAX, ELP4, FNTA, EIF3J, ZNF574, RPS13, EXOC2, CINP, TMA16, RPL27, GTF2H4, GPS1, SRPRB, RBM25, TFRC, FBL, CPSF6, PRAMEF6, CNOT3, RPS10,
POP7, YAE1, PIK3C3, UTP23, RPL22, LSM11, TIMM9, DDX41, DNAJA3, U2SURP, LSG1, URB1, KRTAP5-10, SMG7, ILF2, ICE1, AP2S1, SYF2, PSMG2, MCM4, SEC61G, RRM2, RPE, DPY30, NCAPD2,
RAB10, EIF4E, ELP2, RPS29, RMI1, H2BC9, HAUS5, UTP14A, AFG2B, TPRKB, EXOSC5, AKIRIN2, RPL4, SART1, POLE2, H2BC4, KANSL3, USP37, PSMA4, NCAPD3, ATRIP, TOMM40, GEMIN6, NFYC, ATP6V1F,
MMS22L, PSMB1, URM1, XRCC3, CTPS1, RPS6, NMD3, STT3A, RPLP0, PCF11, PFDN5, LCE1F, RBM19, STN1, DLD, NDUFAB1, H3-4, NGDN, ETFRF1, CPSF1, PNPT1, AHCTF1, CWC22, NUP54, SNRNP70,
EIF5, DDX5, TXN, LIN52, NUP43, RPAIN, TPT1, KTI12, ATP6V1D, RASA4, FSAF1, TPX2, MT1E, RRP9, RPL37, SRPRA, POLD3, GFER, OIP5, UTP11, LIMS3, PIK3R4, PGS1, GTF2F1, TBCA,
NXF2, FCF1, ZNHIT6, PWP1, POLD2, PDCL, SEC16A, PKM, CEBPZ, MIS18BP1, TAF7, ANAPC2, EIF2S2, PABPC1, THAP1, ZNG1A, RAMAC, MED30, STIL, RPAP3, DCTN5, IFITM3, ARGLU1, EEF1B2, GTF2H1,
EIF3H, CHMP5, AK6, WDR36, LCE2B, INTS8, VPS18, GARS1, TUBA1C, MTBP, TTI1, VIRMA, SMC3, CDK11A, SUDS3, RHOQ, SLC39A7, ABT1, SRP9, PTK2, RNF103-CHMP3, NOP10, DYNC1H1, MCM10, RBMXL1,
MED21, METAP2, CENPL, DDX24, UBAP1, BNIP1, PREB, VCL, GTF2A1, PTPN11, MMACHC, NSMCE3, UFM1, IARS2, CDC25B, GOLGA6A, KRTAP4-11, BCLAF1, LCE1A, TBCE, DDX27, ELP6, MED27, ETF1, PSMD7,
SGO1, FAM32A, TTK, NLE1, IGF1R, CCDC59, POLA1, RNF4, UTP6, RPL38, PSMC1, KRTAP5-6, NKAPD1, RBM18, TRAPPC5, ALG13, RBM22, TAF2, VPS16, EIF3C, DNTTIP2, HARS1, ATP1A1, NUDT4, SNRPB2,
SMG1, WNK1, SMARCA5, USE1, DHFR2, CDC6, POU2F1, DIS3, SRRM1, RNGTT, EIF4G1, NAA15, RACK1, WDR73, MNAT1, PELP1, RNASEK, ASH2L, RHOA, HUS1, PISD, NOP9, ABCF1, TAF10, MRGBP,
ELOC, KRTAP9-4, TNS3, RPL28, INTS3, NACA, DCTN2, DDX11, VMA21, GGNBP2, COPS4, DPF2, MTHFD1, EIF3E, CTU2, SSB, DNAJC17, TUBGCP5, SASS6, PFDN1, NPEPPS, ATP6V0B, PABPN1, SNAPC5, BANP,
ESS2, DONSON, SNAPC1, INO80, CENPI, NUP62, TRIM49D1, CXXC1, CTU1, RPTOR, TAF1A, H3C13, SEC61B, SNAPC4, CTNNBL1, RBBP6, TRAPPC13, ACTR1A, WAC, NUP107, NDC80, DNMT1, ELP5, EIF5AL1, NXT1,
HAUS8, HGS, MCM3, SMARCE1, TTF1, ARHGEF12, IMP3, DHX36, NAA10, TPI1, TEAD1, WDR46, TRPM7, SUGP1, PRPF18, NOL12, EBNA1BP2, EIF3G, PRR13, DOLK, GMNN, DNAJC9, CEP192, ZNF830, NUP214,
GINS3, SEM1, SMG5, CCT5, PMPCA, NAA25, ZMAT2, H2AC14, UXS1, SIN3A, WDR5, TTC4, IDI1, YPEL5, EWSR1, PRPF6, CDK6, MPI, MTPAP, RWDD4, RPP40, NBAS, UBB, ZNG1C, CACTIN,
ZNF207, ILK, MESD, RAB1B, USP10, TMED10, CCDC12, TAF5, MED10, RBM39, RFT1, RBM42, AIRIM, GPN3, POTEI, BRD8, VHL, RTF1, RACGAP1, YY1, MOCS3, POTEJ, OSTC, RTTN, NUDC,
UGP2, LIN9, WTAP, RAD9A, MTRR, LENG8, ALG10, RNPS1, RPL24, TAF8, VPS13D, MGAT1, INTS5, TIMM44, FCGR1BP, TMEM258, RPS19BP1, SLC7A5, PPP1R8, NCKAP5L, TRRAP, KRTAP5-11, BTF3, EXOC5, MED7,
PRAMEF5, RRP12, CHKA, UPK3BL1, GAR1, NELFE, GTF3C3, MED14, NUDCD3, INTS15, INTS10, IDH3A, CRCT1, ZNF335, VCY, RBMX2, HUWE1, BUB1B, TSEN2, RBM28, PRPF40A, PTTG1, CNOT1, INCENP, SLBP,
THAP11, TCOF1, EMC7, NUP58, SETD1A, MCMBP, MCTS1, UFSP2, RAP1B, E4F1, VBP1, H3C8, MRPS21, RTRAF, PDCD5, TGS1, EAPP, FXN, HNRNPC, SKA2, UBE2NL, SNRPC, SRCAP, KRTAP21-1, LAMTOR3,
IPO9, GOLT1B, ARPC1A, H2AC17, THOC1, DBF4, FMC1-LUC7L2, DDX23, GEMIN2, ANAPC5, LCE2C, ESCO2, PPCS, OSBP, THAP5, ATF4, PIK3CA, CIAPIN1, GNL3L, KNL1, SNRNP48, MTR, TLN1, RPL35A, AIFM1,
ATIC, UBE2D3, RAPH1, RRP36, KRTAP4-8, BRAT1, INTS12, ARPC3, HNRNPM, RTEL1, INTS1, MAPK1, KMT2A, PGAM4, DDX46, MED26, ZNF492, MPHOSPH8, POLR1A, RBM8A, TAF12, KATNB1, ATP6AP2, WDR74, DDX52,
LUC7L2, STRAP, TIMM10, UTP3, EIF1, RBSN, DLST, BUB1, SUGT1, TLK2, HSCB, MED9, RPL10, XRCC2, TAMM41, CCDC86, WDR55, AHCY, ACTR8, DPM3, DSCR4, RPN1, KRTAP4-2, ASCC3, NFYA,
EIF5B, CDC40, ZRANB2, ZNF143, KANSL1, LSM12, TIPIN, PSMD8, VPS35, H2BC11, NUFIP1, POLR1E, PPP1R2, ICE2, DYNLL1, RBM7, LCE2D, AGAP6, H2BC8, NDUFB3, NUMA1, CSNK2A1, RGP1, PAXBP1, POLR1D,
VPS29, TOMM20, CDK2, NOC3L, UBE2C, SRFBP1, YEATS4, TIMM13, BCAR1, TBCC, UBE2V1, BNIP3, GTF2IRD2, NSMCE1, ALG5, WBP1, RBM10, CDCA8, KRTAP5-1, ITPK1, ZNF705D, SDHC, BUD13, DDX1, KAT5,
PAPOLA, PTP4A1, CUL2, NUP50, SREBF1, CTR9, EXOC8, LSM6, RGS13, CDCA5, ZMAT5, RRAGA, NFYB, F8A3, RPAP2, GLE1, WWTR1, CD3D, DDX6, TUBG2, NUP35, RABL2A, SRF, HSPA5, VPS54,
RANBP2, NSMCE4A, H2AC16, TRIM37, PPIE, HNRNPH1, NFRKB, RAB6A, CHMP4B, TNPO1, EIF4A1, LIMS1, POM121C, CCDC6, RGPD1, MAGEA2B, ALG6, TRMT6, BTBD3, SRSF11, POLR3D, CHD4, ENY2, FAM25A, CHMP3,
SPDYE1, MASTL, EGR2, MIS18A, SLC9B1, XPOT, CPSF4, MEAF6, PRAC1, G3BP1, MED8, COX17, GGTLC1, ANAPC11, MLST8, SURF6, RALBP1, SRSF10, TFDP1, ZNF69, NFS1, YWHAZ, SSR2, COPS3, UBA3,
RAB18, CDS2, COG2, ANXA8L1, EGFR, H2AJ, ZNF431, LPAR1, DROSHA, MRTO4, H2BC13, ACTB, GTF2H2, ARHGEF35, PPRC1, ADAT2, NHLRC2, DNLZ, CDCA3, HSPE1-MOB4, ZNRD2, UVRAG, PPP1CA, PDCL3, VPS50,
ACTR6, TSC22D2, NADK, SVBP, TEN1, FAM168A, HMGA1, ZCRB1, AATF, COX20, COP1, TBL1XR1, SREK1, ARPC2, CYFIP1, YTHDC1, EEF1G, PPP2R3C, DNAJC8, FAM91A1, FKBP1A, GTF2IRD2B, PA2G4, EXOC1, RAP1GDS1,
SLC35A2, YWHAE, ATL2, POLR1G, EIF2B5, CLASRP, INO80B, GNA12, EPC2, SMNDC1, MAGEA2, BACC1, ZNF658, IFNA21, B3GNT2, GPAA1, PRPF39, KRTAP5-8, DIDO1, UBE2L3, TUBB4B, DDX51, SRSF6, DRD5, NISCH,
RXRA, NOP2, SMG8, MYRF, KRT8, HEMK2, VPS72, DOCK7, TUBE1, H2AC15, RIC8A, BRAP, MAGED4, GLMN, ZNHIT3, EFNA5, BRI3, PIGU, RANBP1, CYB5B, DDX3X, ATP13A1, ZC3H13, PNISR, UBA6,
PDE6H, HYOU1, SLC39A10, SSX2, CEP290, FAM133B, STKLD1, COG3, RBM33, VCX2, ISY1-RAB43, RAB7A, SSX5, ZZZ3, EEF2KMT, ZNF674, ATL1, MT1B, CUL3, UQCRH, PPP1R14B, DUXA, AK4, C19orf53, BMPR1A,
OTOP1, DCPS, CCDC144A, PIGL, COG1, EEF1E1, TMA7, CCDC107, ROCK1, DPM2, TIMM22, METTL5, GAGE12H, UBE2H, CKS2, CWC25, ATP2B1, BRAF, ZNF212, KDSR, CCDC174, DHODH, ADH5, NACA2, XCL1,
ARPP19, LIMS4, RBM44, FAM156A, LAMTOR2, EXOC7, LIAS, EIF2B1, SHCBP1, NOP53, IFNA4, VPS52, AMY1B, CNN2, ALG10B, EBPL, CRIPTO, OSTF1, KRTAP12-4, CTBP2, PTMS, UBC, MRPS14, PAIP1, SIAH1,
COG8, PQBP1, ZRSR2, INTS6, GSK3B, PTMA, PDIA3, FOXM1, RANBP3, ALDH9A1, ARID1A, OLA1, WDR83, PYURF, KAT7, RNF40, CNTNAP3B, CHD2, CERS2, AKTIP, PLAC1, ZC3H18, HSBP1, TMEM183A, PCDHGA1,
ESF1, KLRC4, DEFB105A, PSTK, UBE2K, GSTA5, PNKP, SLF2, LRR1, TRMT10A, DYDC1, LANCL3, PPP1R35, SNAP23, IGF2BP3, ARHGEF33, DEFA4, SPICE1, VPS53, CEP97, POTEG, LEMD2, FAM86C1P, MRE11, ZNF593,
NFE2L3, PRP4K, MAPK6, AKR1B15, FAF2, BARD1, ADRM1, NUTM2F, EPG5, RLIM, MTMR6, GCSH, ATP5MC1, FBXO9, LARP1B, MRPL34, UTP18, H2BC6, SUPT4H1, CWF19L1, ATRN, PSME2, PRR3, TCF20, CNOT7,
REPS1, CCNT2, DEXI, CAPS2, NDUFAF1, KRT83, NIPBL, ARHGAP11A, EIF1AY

Screen: Cell-essential genes in OVCAR-5
Genes with a Scaled Bayesian Factor (BF) greater than 0 were identified as fitness genes (hits) for this cell line in this CRISPR screen. The modified BAGEL analysis computed gene-level BFs by the sgRNAs by averaging them instead of summing them. A 5% FDR threshold was used.
Cells: OVCAR-5 (Ovarian Cancer Cell Line)
Setup: Timecourse, 14 Days
Phenotype: cell proliferation
